Silenced gene: H1-7
Species: Homo sapiens
Database: CM4AI KOLF21J CRISPRi Gene Perturbation Atlas, Harmonizome

Up-regulated genes (215):
ABHD1, ACKR3, ACRBP, ADAM18, ADGRG1, ADTRP, AGA, AKNAD1, AKR1D1, ALMS1, ANGPTL7, ANKLE1, ANKRD55, ANPEP, AP2B1, ARHGAP30, ARL14EPL, ARSI, ATP2C1, BAAT, BACH2, BOLL, BRAT1, BST2, BTC,
C11orf16, CA14, CACNA1F, CAMK2B, CAPN11, CASQ1, CATSPERZ, CBLN3, CCDC148, CCDC87, CCER2, CCR6, CCZ1B, CDCA8, CELF3, CFAP221, CH25H, CHRNA5, CIMAP1D, COL17A1, COL20A1, CPLX1, CSTF2T, CTNNA1, CTPS2,
CTXN2, CXCR2, CYP4A11, DCDC1, DDC, DIO1, DNAH12, DNAJB7, DPPA4, DUSP3, EPN3, FAM240C, FBXO8, FDXACB1, FGD3, FGF23, FGFBP1, FRZB, FSHR, G6PC3, GABRB1, GAD2, GFAP, GFI1B, GNGT2,
GNRHR, GOLGA6L7, GPR142, GPR149, GPR20, GPR6, GPR83, GPX8, GRM2, GSTT2B, GTF2A1L, GTF2IRD2, H3-7, HAS1, HELZ2, HES4, HLA-DPB1, HMX2, HPSE, HTR6, IFITM5, IFT46, IGFBP2, INSL3, INSYN2B,
JSRP1, KCNA3, KCNH3, KHDC4, KLF2, KLHL34, KLK8, KRT222, LAMP3, LGR6, LRIT3, LRPPRC, LRRC26, LRRC56, LRRIQ4, LTB, LVRN, LY6G6D, MAGIX, MAPK8IP2, MASP2, MBTPS1, MELK, MRAP, MYF6,
MYH13, MYL11, MYOT, NAT16, NDUFA3, NELL1, NGB, NME8, NPFFR1, NPIPA8, OAZ3, OCM, OR2A12, OR2A42, OR5A1, OXER1, P2RX2, P3H4, PAX6, PCDH8, PCDHGB1, PEBP4, PENK, PFN4, PGGT1B,
PIK3IP1, PLA2G2F, PLPPR2, PMP22, PPCS, PPP1R14A, PRKAR2B, PRXL2B, PSD4, RBM20, RBP2, RDH16, REN, RNF152, RNF17, RNF227, SCNN1G, SEPTIN12, SFTPD, SGPP2, SHROOM1, SIX6, SLC17A6, SLC2A11, SLC6A1,
SLC6A13, SMTNL1, SRL, STAG3, STEEP1, STYX, SYNM, TAF6L, TAFA3, TAS2R31, TCEAL4, TDRD10, TEKT2, TEKTL1, TEX55, TIE1, TIMD4, TMEM176B, TMEM213, TMEM222, TMEM268, TMEM269, TMIE, TNS4, TOR4A,
TPH1, TRAF1, TRAPPC11, TSKS, TSPYL4, UBE2F, UTP11, VN1R1, VRTN, WDR87, WDR91, WFIKKN1, YIPF7, ZNF366, ZNF703
